Organism: Homo sapiens
Source: Harmonizome dataset NIBR DRUG-seq U2OS MoA Box Gene Expression Profiles
Set type: drug perturbation
Association: gene-drug perturbation associations by differential expression of gene following drug perturbation
Measurement: gene expression by RNA-seq

Increased expression (2):
- PYY (peptide YY)
- PPDPF (pancreatic progenitor cell differentiation and proliferation factor)

Decreased expression (2):
LRRC37B, DHX8

Gene list: AW-13-3788_0.01uM
Dose=0.01uM, N,N-dimethyl-4,4-diphenylbut-3-en-1-amine, Nav1.2 (Brain Type II) Sodium Channel Blockers targeting SCN2A (Novartis, 13465)
Link: https://pubchem.ncbi.nlm.nih.gov/compound/13465
